Organism: Mus musculus
Source: Enrichr library RummaGEO DrugPerturbations 2025
Set type: genes differentially expressed after treatment with a drug or compound
Resource: https://rummageo.com/

Up-regulated or higher (54):
Vwc2, Hspa1a, Phactr1, Gfra3, Ets2, Pgm5, Mybpc1, Nell1, Lhfpl2, Acox1, Pdzk1, Sema4g, Six2, Bmper, Ccn1, Jun, Dusp1, Col9a1, Crispld1, Zmat4, Dkk3, Slc1a3, Me2, Rbm24, Nutf2,
Tbx3, Crym, Eya1, Tmem252, Zfp36, Zfp36l2, Six3, Dusp4, Afp, ZNF395, Myo15a, Oxnad1, Gng2, Lama2, Atp2a1, Fam107a, Nr4a1, Gabrb3, Cped1, Btg2, Cpa5, Zfyve1, Csf3, Fgf20, Clmp,
Ass1, Ust, Chrna4, Adcy8

Gene set: GSE152165 1 V 0 DEXAMETHASONE MOUSE
Study: GSE152165
